Organism: Homo sapiens
Source: Enrichr library LINCS L1000 Chem Pert Consensus Sigs
Set type: genes differentially expressed after treatment with a drug or compound
Resource: https://maayanlab.cloud/sigcom-lincs/#/Download

Up-regulated or higher (248):
ABHD10, ABHD17B, ABHD5, ABLIM1, ACTB, ADD3, ADGRG6, ADIRF, ADM, ADO, AKAP1, ALDH5A1, ANXA1, AQP1, AQP3, ARHGEF3, ASRGL1, ATP6V1G1, ATP8B1, BAG1, BBOX1, BCL2L1, BGN, BMP7, BSG,
CA2, CALML3, CALR, CAPRIN1, CASP10, CASP2, CCR2, CD200, CD40, CDC20, CHAC1, CLCA2, CLNS1A, CLU, COL15A1, CORO1C, COXFA4L2, CRCT1, CRISP3, CSRP2, CST1, CSTA, CX3CR1, CXADR, CXCL11,
CXCL14, CYB5A, CYP27B1, DDX21, DEFB1, DEFB4A, DLD, DMTN, DNAJA3, DNTT, DSC3, DSG3, EEF1A2, EIF2S3, EIF5A, ELANE, EPCAM, FAM13A, FGFR3, FIS1, FKBP11, FLRT3, FMO1, FOXC1, FRMD4B,
FSTL1, FXYD2, GALNT6, GATM, GIMAP4, GJA1, GLTP, GPSM2, GRB7, GTF2H3, GUCY1A1, GULP1, HBB, HBD, HERPUD1, HMG20B, HOPX, HOXC6, HSPA8, HSPB8, IFRD2, IL17RA, IMPA2, IPO7, ISCA1,
ITGA6, IVL, IVNS1ABP, KAZN, KLF2, KLK10, KLK11, KPNB1, KRT1, KRT13, KRT14, KRT15, KRT16, KRT17, KRT5, KRT6A, KRT6B, LAMP3, LEF1, LMCD1, LPAR1, LRRC37A3, LTA4H, LTB, LTF,
LUM, LY6D, LY75, LYPD3, LYZ, MAGEA1, MAGEA12, MAGEA3, MAGEA6, MAL, MAP7, MAT2B, METAP2, MID1IP1, MNDA, MPO, MYH10, NDN, NFE2, NQO2, NUSAP1, OAT, OXA1L, P3H2, PAK1,
PCMTD2, PDZK1IP1, PERP, PGGHG, PHC3, PI3, PILRB, PLS3, POLE3, PPA1, PPDPF, PPFIBP2, PRDX2, PRF1, PRPF4, PRR11, PRRG4, PSMD11, PTCH1, PTPN3, R3HDM4, RAP1GAP2, RASGRP1, RBM34, RCAN1,
RGS5, RHCG, RHOB, RRS1, RSAD2, RXYLT1, S100A12, S100A2, S100A7, S100A8, S100A9, SCAF11, SCGB1D2, SCGB2A1, SCGB2A2, SELL, SERPINA1, SERPINB3, SERPINB4, SERPINB5, SET, SFN, SFRP1, SGK1, SH3YL1,
SLC25A37, SLC27A2, SLC38A2, SLC3A1, SLC6A8, SPARC, SPINK2, SPINT1, SPINT2, SPRR1A, SPRR1B, SPRR2B, SPRR3, STOM, STXBP2, TACSTD2, TAL1, TBL1XR1, TEX10, THBS2, TLE5, TMCC2, TMSB15A, TOP2A, TP63,
TRIM22, TRIM29, TUBB2A, UBE2H, VAMP8, VCAN, VDAC1, WLS, XPO7, XRCC2, YWHAE, ZBTB20, ZFAND5, ZNF124, ZNF160, ZNF264, ZNF544, ZNF551, ZNF586, ZNF611, ZNF652, ZNF665, ZNF721

Down-regulated or lower (245):
IL1R1, CCNB1, IFI44L, CXCL8, FOXG1, CBS, NCKAP1, CLCA1, TGFBI, FCGBP, IRS2, TMEM185B, SNAP29, GPR183, CXCL3, MAP3K8, UST, AKR1B10, CP, SLC24A3, RTN2, TNFAIP3, DGKD, SERPINF1, QPRT,
DNMBP, AKR1C3, KDM5D, KLF10, ITM2A, AGR2, FBXO11, IGF2BP3, RELB, CSTB, UGT2B15, CDCA4, LGALS4, XYLT1, RNF139, DEFA5, CDH17, SLC12A8, INSIG1, GPNMB, MPDZ, HAUS3, FTH1, PHYH, IFI44,
ITM2C, POLI, EPS8, WWP1, JMJD6, SLC38A1, EFNB2, AMBP, IGFBP3, ANXA6, NPC2, STAB1, C1S, OBSL1, MCUB, PIR, SOCS6, NT5E, FGL1, TMEM100, GALNT1, ACTA1, EPHB2, EIF4E2, UGT2B17,
RPS4Y1, ACSL3, RTN3, ENO2, SH3BGR, GC, UBL3, SETD2, SQLE, NBPF10, PUF60, LGR4, BIK, SLC19A2, ITGAV, PEX11A, LSS, TLK1, SEC23A, CNN1, FXYD6, KIF1B, FAM114A1, HMGCS2, DDR2,
PACSIN2, KLHL41, PNMA1, GATA6, POSTN, TCL1A, SP100, PCP4, ANPEP, SYBU, GPX2, CYBRD1, SERPINC1, DOK5, HS2ST1, ANXA9, EIF1AY, COPS7A, SRPX, FAM171A1, TMEM131, MMP19, SYT11, TMEM158, MRPS16,
MB, MYB, STK26, MPPED2, APOC1, MT1M, MT1G, CD9, NUPR1, HOMER1, EHD4, LYVE1, DLK1, RNASE1, ADAM9, RAMP1, ACTG2, BAG2, AKR1C2, APMAP, CYP2E1, CYP1B1, ABHD6, MT1H, VEGFA,
CTH, CYFIP1, VAMP1, SLC26A3, SST, FKBP9, RBPJ, PID1, FUCA1, MLF1, LMNA, MT1E, ALB, NR3C1, FABP1, ALOX5, RRAS, COL16A1, MLPH, CD163, APOC2, PCDH17, ADH1C, SASH1, P4HA1,
ADAMDEC1, ADH1B, ZIC1, PLOD2, EREG, ROBO1, CCL20, HSPA14, TRAPPC3, CYP3A4, ERLIN2, DES, TRIO, NBL1, RAB20, SLC23A2, MXRA7, DIP2C, MYBPC1, CLMN, KYNU, BASP1, PLCB1, CPS1, MX1,
ASS1, AKAP12, STARD13, MT1F, IDI1, ISLR, FOXO1, TRAF5, FGA, IGFBP5, PAN2, VSIG4, C1QB, IGFBP1, THBS1, ABCC3, PTBP2, SATB2, ADCY2, NCAM1, S100P, RGS1, RARRES1, RGS10, WDR19,
PSMB2, PTX3, SEC24D, SERPINA7, KDELR3, DDIT4, PDE4DIP, SRD5A1, HACD1, ACTC1, AKR1C1, DDX3Y, SIDT2, ATP2B1, KIF1A, ZFP36L1, EFHC1, SIK1, USP7, TNPO1

Set: DFCI-LW9
